Silenced gene: NDUFB2
Species: Homo sapiens
Database: CM4AI KOLF21J CRISPRi Gene Perturbation Atlas, Harmonizome

Up-regulated genes (223):
ABO, ACTG1, ACTL10, ADAT3, AIMP2, ALG10B, ANAPC15, ANKRD34A, ARL5C, ARMC12, ARMS2, ASB4, ASGR2, BCL6, BRDT, BSX, C11orf24, C11orf42, C11orf91, C5AR2, CA5A, CALY, CAMK2A, CAMKK2, CBY2,
CCR6, CD6, CERS2, CETP, CFAP299, CHRD, CHRFAM7A, CHRNA5, CHRNA6, CHST5, CLDN14, CNOT8, CNTF, COG4, COL17A1, CORO6, CPA5, CPLX4, CREB5, CRMP1, CTSO, CXCL1, CXCL2, CXCR6, CYBC1,
CYP2C19, CYP2E1, DCK, DLX2, DNTT, DNTTIP2, EDAR, EPC1, FAM153A, FAM180A, FCRL5, FLNC, FOXC1, FOXE3, FRK, FZD1, GBP3, GCSAM, GIPC3, GJC2, GLIPR1L2, GLP2R, GMNC, GNAT3, GOLGA6A,
GPN3, GPR21, GPRC6A, GPX4, GSTM2, H2BC1, HES2, HSD17B13, IDI2, IRX4, IZUMO4, KCNK6, KISS1R, KLF1, KLHL41, KLK3, L3HYPDH, LANCL2, LCNL1, LGSN, LIME1, LMNTD1, LMX1A, LRRC43, LY96,
LYZL6, MAGIX, MEIS2, MFSD1, MIOX, MIP, MMEL1, MROH5, MSX1, MT1A, MT1M, MTNR1B, NAA11, NAE1, NBPF6, NKX6-2, NLRP10, NOTCH2NLB, NOX3, NPFFR2, NPIPB11, NUDT2, NXPH4, NYAP2, OPTC,
OR13A1, OR2A25, OR2V1, OR51L1, OR52P1, OR8D4, ORM2, P2RY13, PCBD2, PCDH8, PCDHA2, PDE6C, PDILT, PDZRN4, PF4V1, PFDN1, PGBDF, PGC, PKP1, PLCXD3, PNRC2, PODNL1, POLR3G, POU5F1B, PPP1R14C,
PPP1R21, PRB1, PRM1, PROKR1, PTGDR, PXDC1, RASAL3, RC3H2, RFPL2, RGS10, RHOD, RPL3, RPS9, RSPH4A, RUFY1, RXFP1, S100A10, SAG, SAT1, SCAMP4, SCPEP1, SERTM2, SETSIP, SLC17A3, SLC25A31,
SLC7A7, SLX1A, SMCHD1, SMG1, SOWAHB, SOX18, SPDEF, SRL, SRPK1, STAT4, SYTL4, TAF7L, TAS1R1, TBX1, TCN1, TDRD7, TEKT2, TEX13C, TFPI, TG, TIMD4, TIMM21, TLR4, TMEM132E, TMIGD2,
TNFSF4, TOX3, TPK1, TRARG1, TSC22D3, TSGA10IP, TSPAN19, TSSK4, TTLL10, UBAP1L, UCP2, ULBP3, WASF3, WIZ, WNT10B, WNT8B, WRN, WT1, ZBED3, ZC3H12D, ZNF441, ZNF474, ZNF696
